Organism: Rattus norvegicus
Source: Enrichr library TG GATES 2020
Set type: genes differentially expressed in rat or human cells and tissues after a compound
Resource: https://toxico.nibiohn.go.jp/english/

Genes (90):
Acsm3 Adh4 Adss1 Apbb1ip Arl11 Atg10 Atp8a1 Bcl3 Brcc3-ps7 Cars1 Ccnd1 Clec4a2 Cpt1a Crym Ctsl Cxcl14 Cyfip2 Cyp1a1 Cyp1a2 Cyp26a1 Cyp26b1 Dhcr7 Edc3 Elapor1 Eml4
Eprs1 Fabp4 Fabp5 Fam117b Fam149a Fam167b Fcgr3a Fgf21 Foxa3 Gadd45a Gart Gck Glrx Gls2 Gtpbp4 Hamp Hdac6 Hes6 Hopx Hpgd Iars1 Ier2 Ifgga2l1 Ifrd1 Igfbp1
Il1r1 Irak1bp1 Islr Jak3 Jam2 Jun Kcnj15 Kctd11 Klf2 LOC134484068 Lrat Mcm3 Mcpt1 Mmd2 Mterf2 Nfe2l2 Pdlim1 Phgdh Pla2g12a Pla2g4a Podxl2 Ppm1k Psph Rb1 Rnf141
Rsad2 Scrn1 Shank2 Shf Slc13a4 Slc25a48 Slc38a9 Slc43a1 Slc4a1 Timeless Tmt1b Tnfsf13 Trak2 Tsku Wee1

Gene set: 9hr imatinib, methanesulfonate salt
